Gene set: Neuronal Cilia Axonal Tract GSE120310 1
Species: Mus musculus
Database: Enrichr library RNAseq Automatic GEO Signatures Mouse
Study: GSE120310
Set type: genes differentially expressed between conditions of a GEO RNA-seq study

Up-regulated or higher (250):
4930507D05Rik, A730015C16Rik, Abcb10, Abi3, Ackr2, Adipor1, Adm, Aipl1, Ak4, Alas2, Aldoa, Alg14, Alox5, Amotl2, Ankrd37, Ankrd6, Apln, Apold1, Aqp5, Aqp6, Asic4, B3gnt3, Bnip3, Bnip3l, Bpgm,
C330018D20Rik, Capza1-ps1, Ccl3, Ccn2, Cd180, Cd209c, Cd38, Cdh20, Cdh22, Cdr2, Cdr2l, Cenpv, Chrna4, Ciart, Clec14a, Clec7a, Cnr2, Col22a1, Cox7a2l, Cpa2, Crb1, Creg1, Cryba4, Ctla2b, Ctsw,
Cxxc4, Cyp2j13, Dcdc5, Depp1, Dll4, Dynlt1a, Rho, Ebf1, Ecm1, Ednrb, Efhd2, Egln1, Eif2s3x, Eif4e1b, Elavl4, Eno1, Erfl, Esm1, Evi2a, Fgfbp3, Fign, Foxb1, Foxf2, Gad2, Gata3,
Gbx2, Gfra1, Gimap1, Gja5, GM10434, Gm10778, Gm13835, Gm19694, Gm20775, Gm26992, Gm27029, Gm28530, Gm29609, Gm45015, Gm5590, Gm5913, Gm6039, Gm6316, Gm6375, Gm6969, Gm8234, Gm9451, Gmfg, Gng11, Gpr156,
Gpr65, Gpr84, Gpx4, Greb1l, Gsc2, Gstm6, Gypa, Hba-a1, Hhipl1, Higd1a, Hmox1, Hs6st1, Hspd1-ps3, Ier3ip1, Ift122, Igflr1, Irf8, Irgm2, Irx1, Irx6, Isl1, Kbtbd11, Kcnab3, Kcne3, Kcnk10,
Kcnq1, Kdm6a, Klhl14, Krt26, Lbx1, Lcp2, Ldha, LHFP, Lhx9, Lyn, Mab21l1, Mageh1, Map2k1, Ebf3, Mcam, Med11, Med30, Mfsd2a, Mif, Mmp28, Mpeg1, Mrrf, Mylk, Naip2, Nampt,
Narf, Ncf2, Necab2, Nefm, Nkx1-1, Nphs1, Nr5a2, Or2y7, Otp, P4ha1, Papolb, Pax2, Pax7, Pde8a, Pdk1, Pecam1, Pfkl, Pgam1, Phf11c, Pik3r3, Pitx1, Plek, Plod1, Pnoc, Pou3f1,
Pou6f2, Ppp1r3g, Prmt8, Prox1, Ptges3-ps, Pxdc1, Rab31, Rac2, Rec114, Rem2, Rgmb, Rgs2, Rhoj, Riiad1, Robo4, Rpl34-ps2, Rpl7a-ps5, Rpl9-ps6, Rps10-ps2, Rras, Rsad2, Rsrc1, Scarf1, Serpine1, Spp1,
Sh2d6, Sh3pxd2b, Shox2, Six3, Skint4, Slc10a4-ps, Slc11a1, Slc15a3, Slc16a3, Slc1a2, Slc30a3, Slc38a11, Smoc1, Snrnp27, Sorcs2, Sox14, Srxn1, Stap1, Stat5b, Tal1, Tcf7l2, Ticam2, Tifab, Tll2, Tlr7,
Tlx1, Tmem106c, Tmem252, Tmprss7, Tmtc2, Tox2, Lcp1, Tpi1, Tppp3, Treml4, Trim36, Tsen2, Tsga10, Tspan33, Ube2l6, Vav3, Vegfa, Vta1, Wnt3, Zbtb46, Zfhx3, Zfp277, Zfp811, Zfp998, Zic5

Down-regulated or lower (250):
Acaa2, Adam33, Adamts18, Adamts9, Aebp1, Ahnak, AIM1, Aldh3b2, Anxa2, Anxa8, Anxa9, Arg1, Arhgap40, Arhgef5, Bnc1, Aspn, Atl3, Atp2c2, Baiap2l1, Bcam, Bmp2, Bmp5, Bmp7, Bspry, Bsx,
C030048H21Rik, C1qtnf3, Ccbe1, Cdc20b, Cdcp1, Cdh1, Cdh3, Cdon, Celsr1, Cers3, Chmp4c, Cideb, Cldn3, Cldn4, Clec18a, Clic6, Col17a1, Col6a1, Col6a3, Col7a1, Col8a1, Cpxm2, Crb3, Crybg2, Ctf2,
Cxcl14, Cyp2w1, Dapp1, Dct, Ddc, Dennd11, Dlx3, Dock8, Dsc2, Dsg2, Dsp, Dusp14, Eef1akmt3, Efemp1, Efnb2, Egfl6, Elf3, Elmo3, Emp1, Emx1, Eomes, Epb41l3, Epcam, Eps8l2, Erbb3,
Esrp1, Esrp2, Etl4, Evpl, Exph5, Eya1, Ezr, Fbln2, Fermt1, Fezf2, Fibin, Fmn1, Fmo5, Fxyd3, Gab1, Gbx1, Gdf1, Gem, Gjb2, Gm14391, Gm20708, Gm43540, Gna14, Gng13, Grhl2,
Grhl3, Gsn, Hif3a, Hoxa1, Hoxc13, Hspb8, Ifitm2, Ifnlr1, Igsf10, Il17re, Inf2, Iqgap1, Irf6, Itga8, Itgb4, Itgb6, Itpr3, Kat6b, Kcns3, Kctd14, Kdf1, Klc3, Klk5, Kremen2, Krt14,
Krt15, Krt18, Krt19, Krt5, Krt7, Krt8, Lama2, Lama3, Lama5, Lamb1, Lamb3, Llgl2, Lratd2, Sap25, Lrrk1, Lsr, Lypd3, Macc1, Mctp2, Mical2, Mpzl2, Mpzl3, Mrpl35, Myh14, Myo5b,
Myzap, Nectin4, Nedd9, Nfatc4, Niban1, Nipal4, Nr4a2, Nt5e, Ntf5, Padi4, Pappa2, Paqr6, Parp3, Patj, Pcsk5, Pcsk6, Pdcd4, Phldb3, Pkp3, Pla2g4a, Plaat3, Plbd1, Plp2, Pm20d1, Ppfibp2,
Ppl, Ppp1r13l, Prickle3, Prkcd, Prom2, Prss8, Ptch2, Ptgfrn, Pthlh, Ptpru, Rab38, Rarg, Rbm20, Rec8, Rhcg, Ripk4, Rnf43, Rorc, S100a10, S100a11, Sack1b, Sack1f, Sbspon, Scn4b, Sema5a,
Septin8, Serpinb2, Sfn, Sh2d4a, Sh3rf2, Slc7a2, Smoc2, Smpd5, Sowahb, Spint1, Spsb1, Srpx, St14, Stk26, Stxbp2, Sult5a1, Syt8, Sytl1, Tacstd2, Tanc1, Tbc1d2, Tbr1, Tenm4, Tfap2c, Tgm1,
Tnk1, Tnnt3, Tns4, Trim14, Trim29, Trp63, Trp73, Tshr, Upk1b, Upk3b, Upk3bl, Vamp8, Vcan, Vdr, Vgll3, Vnn1, Wdr86, Wnt10a, Wnt10b, Wnt2b, Wnt4, Wnt6, Xylt1, Zfp185, Zfp750
